Organism: Homo sapiens
Source: Harmonizome dataset LINCS L1000 CMAP Signatures of Differentially Expressed Genes for Small Molecules
Set type: small molecule perturbation
Association: gene-small molecule associations by differential expression of gene following small molecule perturbation
Measurement: gene expression by L1000 assay

Increased expression (73):
- NNMT (nicotinamide N-methyltransferase)
- GFPT1 (glutamine--fructose-6-phosphate transaminase 1)
- FN1 (fibronectin 1)
- S100P (S100 calcium binding protein P)
- NPRL2 (NPR2 like, GATOR1 complex subunit)
- TREM1 (triggering receptor expressed on myeloid cells 1)
- TIPARP (TCDD inducible poly(ADP-ribose) polymerase)
- SPINK1 (serine peptidase inhibitor Kazal type 1)
- LIMCH1 (LIM and calponin homology domains 1)
- HMGCS2 (3-hydroxy-3-methylglutaryl-CoA synthase 2)
- FCGR2C (Fc gamma receptor IIc (gene/pseudogene))
- TLR4 (toll like receptor 4)
- 1060P11.3
- PPARG (peroxisome proliferator activated receptor gamma)
- EFEMP1 (EGF-like fibulin extracellular matrix protein 1)
- LGR5 (leucine rich repeat containing G protein-coupled receptor 5)
- FCGBP (Fc gamma binding protein)
- GPX2 (glutathione peroxidase 2)
- DACH1 (dachshund family transcription factor 1)
- DAPK1 (death associated protein kinase 1)
- CHN1 (chimerin 1)
- LTBP1 (latent transforming growth factor beta binding protein 1)
- TOMM34 (translocase of outer mitochondrial membrane 34)
- KLF4 (KLF transcription factor 4)
- FHL1 (four and a half LIM domains 1)
- TIMM17B (translocase of inner mitochondrial membrane 17B)
- ZEB2 (zinc finger E-box binding homeobox 2)
- C5AR1 (complement C5a receptor 1)
- FLI1 (Fli-1 proto-oncogene, ETS transcription factor)
- SEMA3C (semaphorin 3C)
- DEPP1 (DEPP autophagy regulator 1)
- CTSS (cathepsin S)
- MTUS1 (microtubule associated scaffold protein 1)
- PPFIBP2 (PPFIB scaffold protein 2)
- SLIT2 (slit guidance ligand 2)
- FBP1 (fructose-bisphosphatase 1)
- OAS1 (2'-5'-oligoadenylate synthetase 1)
- PELI1 (pellino E3 ubiquitin protein ligase 1)
- CFD (complement factor D)
- HNMT (histamine N-methyltransferase)
- IGF1R (insulin like growth factor 1 receptor)
- TSPAN8 (tetraspanin 8)
- RCBTB2 (RCC1 and BTB domain containing protein 2)
- COL5A1 (collagen type V alpha 1 chain)
- NEAT1 (nuclear paraspeckle assembly transcript 1)
- DMBT1 (deleted in malignant brain tumors 1)
- DPYSL2 (dihydropyrimidinase like 2)
- TLE4 (TLE family member 4, transcriptional corepressor)
- CBR3 (carbonyl reductase 3)
- MCOLN1 (mucolipin TRP cation channel 1)
- RNASE1 (ribonuclease A family member 1, pancreatic)
- ALCAM (activated leukocyte cell adhesion molecule)
- TSKU (tsukushi, small leucine rich proteoglycan)
- ALDH3A2 (aldehyde dehydrogenase 3 family member A2)
- RGS5 (regulator of G protein signaling 5)
- SFTPA2 (surfactant protein A2)
- ANXA10 (annexin A10)
- CYTH1 (cytohesin 1)
- ALDH1A2 (aldehyde dehydrogenase 1 family member A2)
- BASP1 (brain abundant membrane attached signal protein 1)
- MYH11 (myosin heavy chain 11)
- LPL (lipoprotein lipase)
- DHRS2 (dehydrogenase/reductase 2)
- MAST2 (microtubule associated serine/threonine kinase 2)
- RFX5 (regulatory factor X5)
- COLEC12 (collectin subfamily member 12)
- LGALS4 (galectin 4)
- DPYD (dihydropyrimidine dehydrogenase)
- CLEC3B (C-type lectin domain family 3 member B)
- PDGFRL (platelet derived growth factor receptor like)
- DKK1 (dickkopf Wnt signaling pathway inhibitor 1)
- ADD3 (adducin 3)
- SFTPB (surfactant protein B)

Decreased expression (63):
- ADRB2 (adrenoceptor beta 2)
- AGT (angiotensinogen)
- ALDH1A3 (aldehyde dehydrogenase 1 family member A3)
- APOE (apolipoprotein E)
- BCHE (butyrylcholinesterase)
- CA1 (carbonic anhydrase 1)
- CALB1 (calbindin 1)
- CALD1 (caldesmon 1)
- CAMK2N1 (calcium/calmodulin dependent protein kinase II inhibitor 1)
- CCL4 (C-C motif chemokine ligand 4)
- CCL5 (C-C motif chemokine ligand 5)
- CDH6 (cadherin 6)
- CFB (complement factor B)
- CLDN1 (claudin 1)
- CLU (clusterin)
- COL15A1 (collagen type XV alpha 1 chain)
- CPB1 (carboxypeptidase B1)
- CST7 (cystatin F)
- CTSW (cathepsin W)
- EGFR (epidermal growth factor receptor)
- ESR1 (estrogen receptor 1)
- FAS (Fas cell surface death receptor)
- FBXO3 (F-box protein 3)
- FJX1 (four-jointed box kinase 1)
- GAD1 (glutamate decarboxylase 1)
- GJA1 (gap junction protein alpha 1)
- GNLY (granulysin)
- HSPA2 (heat shock protein family A (Hsp70) member 2)
- IGHM (immunoglobulin heavy constant mu)
- IL32 (interleukin 32)
- ITM2A (integral membrane protein 2A)
- KLF10 (KLF transcription factor 10)
- LAPTM4B (lysosomal protein transmembrane 4 beta)
- LOC100505650
- MBNL2 (muscleblind like splicing regulator 2)
- MICAL2 (microtubule associated monooxygenase, calponin and LIM domain containing 2)
- MMP10 (matrix metallopeptidase 10)
- MMP9 (matrix metallopeptidase 9)
- NKG7 (natural killer cell granule protein 7)
- PARP2 (poly(ADP-ribose) polymerase 2)
- PDHX (pyruvate dehydrogenase complex component X)
- PLAU (plasminogen activator, urokinase)
- PRF1 (perforin 1)
- SAMD4A (sterile alpha motif domain containing 4A)
- SCGB2A2 (secretoglobin family 2A member 2)
- SERPINA1 (serpin family A member 1)
- SERPINA3 (serpin family A member 3)
- SFRP1 (secreted frizzled related protein 1)
- SLC24A3 (solute carrier family 24 member 3)
- SLC30A1 (solute carrier family 30 member 1)
- SPON1 (spondin 1)
- SPP1 (secreted phosphoprotein 1)
- TARP (TCR gamma alternate reading frame protein)
- TM4SF1 (transmembrane 4 L six family member 1)
- TNC (tenascin C)
- TNFSF10 (TNF superfamily member 10)
- TRD (T cell receptor delta locus)
- TRIB2 (tribbles pseudokinase 2)
- WT1 (WT1 transcription factor)
- WWTR1 (WW domain containing transcription regulator 1)
- XCL1 (X-C motif chemokine ligand 1)
- YES1 (YES proto-oncogene 1, Src family tyrosine kinase)
- ZMYM2 (zinc finger MYM-type containing 2)

Gene list: BRD-K04801023_SAR-245408_MCF7_3_h_3.33_um
